# Perindopril (erbumine)_SK-MEL-2

Organism: Homo sapiens
Source: Harmonizome dataset Tahoe Therapeutics Tahoe 100M Perturbation Atlas
Set type: drug perturbation
Association: gene-drug perturbation associations by differential expression of gene following drug perturbation
Measurement: gene expression by RNA-seq

Perindopril (erbumine) perturbation in SK-MEL-2 cell line (Tahoe Therapeutics)

Increased expression (100):
FN1, FMN1, IMMP2L, FNDC3B, FRMD5, NEDD4L, RUNX1, ANKRD28, IL1RAPL1, LAMP2, CD44, TXNRD1, DCBLD2, RASAL2, NAV2, PRELID2, LINGO2, MSN, TENM1, TBC1D5, CDK6, IGF2BP2, CENPF, ABL2, ANKRD1,
SIPA1L1, ERBIN, CLIP4, HDAC9, DST, INPP5F, SPTBN1, SPAG9, CHD1, AFDN, CLIC4, FER, WWTR1, DYNC1H1, OSBPL10, AKT3, HIVEP2, HUWE1, EXT1, LPP, ST3GAL6, TP63, TRIO, TEAD1, CA8,
KPNA4, SOX6, GULP1, MYH9, CTNNA1, FBXL17, USP53, ZBTB38, OXSR1, BRIP1, ANXA2, ASPM, COG5, ATP13A3, PTPRG, SOD2, CEP128, MAML2, PRKCSH, QKI, ITGB1, CCSER2, ZNF697, ANLN, LRRFIP2,
ARL15, LRBA, DPYD, PBX3, TSC22D2, FHIT, FNIP1, CLTC, EXOC4, NFKB1, IQCJ-SCHIP1, HSP90AB1, DOCK5, AMOTL1, ASAP1, IL1RAP, VPS13B, TBL1XR1, PPP2R3A, NPM1, KLF7, CXCL8, VMP1, CAPRIN1, TMTC2

Decreased expression (100):
- VIM (vimentin)
- NLGN1 (neuroligin 1)
- GAPDH (glyceraldehyde-3-phosphate dehydrogenase)
- RPL35A (ribosomal protein L35a)
- PTMA (prothymosin alpha)
- RPS6 (ribosomal protein S6)
- FTL (ferritin light chain)
- TMSB10 (thymosin beta 10)
- RPL23 (ribosomal protein L23)
- RPS3 (ribosomal protein S3)
- SERPINA3 (serpin family A member 3)
- RPLP1 (ribosomal protein lateral stalk subunit P1)
- IFI6 (interferon alpha inducible protein 6)
- RPL37A (ribosomal protein L37a)
- RPLP2 (ribosomal protein lateral stalk subunit P2)
- RPS8 (ribosomal protein S8)
- MT2A (metallothionein 2A)
- HLA-B (major histocompatibility complex, class I, B)
- RPS12 (ribosomal protein S12)
- RPL34 (ribosomal protein L34)
- SERPINE2 (serpin family E member 2)
- SPARC (secreted protein acidic and cysteine rich)
- B2M (beta-2-microglobulin)
- TPT1 (tumor protein, translationally-controlled 1)
- LSAMP (limbic system associated membrane protein)
- RPS21 (ribosomal protein S21)
- RPL38 (ribosomal protein L38)
- RPS13 (ribosomal protein S13)
- RPL11 (ribosomal protein L11)
- S100A9 (S100 calcium binding protein A9)
- RPL36 (ribosomal protein L36)
- ANGPTL4 (angiopoietin like 4)
- RPL31 (ribosomal protein L31)
- HSP90B1 (heat shock protein 90 beta family member 1)
- RPL36A (ribosomal protein L36a)
- RPS14 (ribosomal protein S14)
- RPS23 (ribosomal protein S23)
- RPS24 (ribosomal protein S24)
- RPL19 (ribosomal protein L19)
- RPS27A (ribosomal protein S27a)
- HSP90AA1 (heat shock protein 90 alpha family class A member 1)
- RPS29 (ribosomal protein S29)
- RPS19 (ribosomal protein S19)
- RPS16 (ribosomal protein S16)
- PKM (pyruvate kinase M1/2)
- RPL12 (ribosomal protein L12)
- RPL32 (ribosomal protein L32)
- RRBP1 (ribosome binding protein 1)
- YWHAB (tyrosine 3-monooxygenase/tryptophan 5-monooxygenase activation protein beta)
- RPL27 (ribosomal protein L27)
- PRAME (PRAME nuclear receptor transcriptional regulator)
- EIF1 (eukaryotic translation initiation factor 1)
- MSI2 (musashi RNA binding protein 2)
- CTSD (cathepsin D)
- NDRG1 (N-myc downstream regulated 1)
- RPL9 (ribosomal protein L9)
- RPL5 (ribosomal protein L5)
- ENO2 (enolase 2)
- HLA-A (major histocompatibility complex, class I, A)
- ARPC1B (actin related protein 2/3 complex subunit 1B)
- APOD (apolipoprotein D)
- RACK1 (receptor for activated C kinase 1)
- RPL28 (ribosomal protein L28)
- RPL30 (ribosomal protein L30)
- MARCKS (myristoylated alanine rich protein kinase C substrate)
- TPI1 (triosephosphate isomerase 1)
- GNAS (GNAS complex locus)
- SFTPA2 (surfactant protein A2)
- TAX1BP1 (Tax1 binding protein 1)
- RPS4X (ribosomal protein S4 X-linked)
- IFITM3 (interferon induced transmembrane protein 3)
- RPS25 (ribosomal protein S25)
- SEPTIN7 (septin 7)
- RPS17 (ribosomal protein S17)
- RPL26 (ribosomal protein L26)
- RPL37 (ribosomal protein L37)
- RPS27 (ribosomal protein S27)
- S100A10 (S100 calcium binding protein A10)
- ACTG1 (actin gamma 1)
- NUCKS1 (nuclear casein kinase and cyclin dependent kinase substrate 1)
- NAP1L1 (nucleosome assembly protein 1 like 1)
- SEC61G (SEC61 translocon subunit gamma)
- RPL8 (ribosomal protein L8)
- ZMYND8 (zinc finger MYND-type containing 8)
- EIF5B (eukaryotic translation initiation factor 5B)
- RPS11 (ribosomal protein S11)
- RPS15 (ribosomal protein S15)
- HLA-E (major histocompatibility complex, class I, E)
- AGAP1 (ArfGAP with GTPase domain, ankyrin repeat and PH domain 1)
- P4HB (prolyl 4-hydroxylase subunit beta)
- CYB5R3 (cytochrome b5 reductase 3)
- PPFIA1 (PPFI scaffold protein A1)
- RPS10 (ribosomal protein S10)
- HSPB1 (heat shock protein family B (small) member 1)
- RPL15 (ribosomal protein L15)
- RPL17-C18orf32 (RPL17-C18orf32 readthrough)
- CALM1 (calmodulin 1)
- KPNB1 (karyopherin subunit beta 1)
- WSB1 (WD repeat and SOCS box containing 1)
- PRKRIP1 (PRKR interacting protein 1)
